Organism: Homo sapiens
Source: Harmonizome dataset LINCS L1000 CMAP Signatures of Differentially Expressed Genes for Small Molecules
Set type: small molecule perturbation
Association: gene-small molecule associations by differential expression of gene following small molecule perturbation
Measurement: gene expression by L1000 assay

Increased expression (57):
PPL, CD9, ELOVL5, CAPN2, HSD17B6, KLK10, NELL2, IGFBP7, ETS1, THBS1, LEF1, MT1X, COL18A1, CDC42EP3, CAB39, KIF20A, DHCR7, FADS2, HMGCS1, INHBB, UBE2S, ADAM9, TRIB2, FSTL1, TMEM158,
SLC7A11, FOSL1, 1060P11.3, DIO2, AURKA, MT1E, CRIM1, CCN1, CERS6, CXADR, LAMP1, LDLR, GREM1, VSNL1, MT1F, MICALL1, MACF1, TRH, CAV2, HBEGF, EPCAM, PRSS23, SERPINI1, SLC39A8, GAL,
MT1H, PFKP, PAWR, FHL2, LAMA3, TIMP1, OSBPL10

Decreased expression (90):
- ADA2 (adenosine deaminase 2)
- ADAMTS1 (ADAM metallopeptidase with thrombospondin type 1 motif 1)
- ADD3 (adducin 3)
- ADGRE5 (adhesion G protein-coupled receptor E5)
- ADH1B (alcohol dehydrogenase 1B (class I), beta polypeptide)
- AKR1B10 (aldo-keto reductase family 1 member B10)
- AKR1C1 (aldo-keto reductase family 1 member C1)
- AKR1C2 (aldo-keto reductase family 1 member C2)
- AKR1C3 (aldo-keto reductase family 1 member C3)
- ANK2 (ankyrin 2)
- ANK3 (ankyrin 3)
- ANXA4 (annexin A4)
- AQP1 (aquaporin 1 (Colton blood group))
- ATP1B1 (ATPase Na+/K+ transporting subunit beta 1)
- BIN1 (bridging integrator 1)
- C1QA (complement C1q A chain)
- C1S (complement C1s)
- CA12 (carbonic anhydrase 12)
- CACNA1A (calcium voltage-gated channel subunit alpha1 A)
- CALB1 (calbindin 1)
- CDK1 (cyclin dependent kinase 1)
- CHEK2 (checkpoint kinase 2)
- COL3A1 (collagen type III alpha 1 chain)
- CRYL1 (crystallin lambda 1)
- CXCL12 (C-X-C motif chemokine ligand 12)
- CXCL5 (C-X-C motif chemokine ligand 5)
- CYBA (cytochrome b-245 alpha chain)
- DAB2 (DAB adaptor protein 2)
- DAPK1 (death associated protein kinase 1)
- DCN (decorin)
- DEFB1 (defensin beta 1)
- DEPP1 (DEPP autophagy regulator 1)
- DNAJB1 (DnaJ heat shock protein family (Hsp40) member B1)
- DUSP6 (dual specificity phosphatase 6)
- ELF3 (E74 like ETS transcription factor 3)
- F13A1 (coagulation factor XIII A chain)
- FABP5 (fatty acid binding protein 5)
- FAM107A (family with sequence similarity 107 member A)
- FAR2 (fatty acyl-CoA reductase 2)
- FIS1 (fission, mitochondrial 1)
- GATM (glycine amidinotransferase)
- GNG11 (G protein subunit gamma 11)
- GPX2 (glutathione peroxidase 2)
- HES1 (hes family bHLH transcription factor 1)
- HILPDA (hypoxia inducible lipid droplet associated)
- HPGD (15-hydroxyprostaglandin dehydrogenase)
- HSPA1A (heat shock protein family A (Hsp70) member 1A)
- HSPA6 (heat shock protein family A (Hsp70) member 6)
- ID1 (inhibitor of DNA binding 1)
- ID3 (inhibitor of DNA binding 3)
- KCNJ15 (potassium inwardly rectifying channel subfamily J member 15)
- KRAS (KRas proto-oncogene, GTPase)
- KRT19 (keratin 19)
- KRT23 (keratin 23)
- LRRC17 (leucine rich repeat containing 17)
- LUM (lumican)
- MAP1A (microtubule associated protein 1A)
- MARCKS (myristoylated alanine rich protein kinase C substrate)
- MBP (myelin basic protein)
- MFAP4 (microfibril associated protein 4)
- NET1 (neuroepithelial cell transforming 1)
- NFKBIA (NFKB inhibitor alpha)
- P2RY14 (purinergic receptor P2Y14)
- PENK (proenkephalin)
- PLIN2 (perilipin 2)
- PRKCD (protein kinase C delta)
- RECQL (RecQ like helicase)
- RGS2 (regulator of G protein signaling 2)
- SEL1L3 (SEL1L family member 3)
- SELENOP (selenoprotein P)
- SLC17A3 (solute carrier family 17 member 3)
- SMAD1 (SMAD family member 1)
- SOX4 (SRY-box transcription factor 4)
- SRC (SRC proto-oncogene, non-receptor tyrosine kinase)
- STMN2 (stathmin 2)
- TCIM (transcriptional and immune response regulator)
- TFPI2 (tissue factor pathway inhibitor 2)
- TMEM176A (transmembrane protein 176A)
- TMEM45A (transmembrane protein 45A)
- TNFSF10 (TNF superfamily member 10)
- TOMM70 (translocase of outer mitochondrial membrane 70)
- TOP2A (DNA topoisomerase II alpha)
- TRIB1 (tribbles pseudokinase 1)
- TXNIP (thioredoxin interacting protein)
- UBE2A (ubiquitin conjugating enzyme E2 A)
- UBE2C (ubiquitin conjugating enzyme E2 C)
- UCP2 (uncoupling protein 2)
- UGT2B28 (UDP glucuronosyltransferase family 2 member B28)
- VCAM1 (vascular cell adhesion molecule 1)
- VCAN (versican)

Gene set: BRD-K76401790_JNK-IN-5A_HT29_24_h_3.33_um
